Organism: Homo sapiens
Source: Harmonizome dataset Carcinogenome Chemical Perturbation Carcinogenicity Signatures
Set type: small molecule perturbation
Association: gene-small molecule perturbation associations by differential expression of gene following small molecule perturbation
Measurement: gene expression by L1000 assay

Increased expression (23):
- CARMIL1 (capping protein regulator and myosin 1 linker 1)
- LCN2 (lipocalin 2)
- MYLK (myosin light chain kinase)
- MNAT1 (MNAT1 component of CDK activating kinase)
- MAP7 (microtubule associated protein 7)
- SSBP2 (single stranded DNA binding protein 2)
- TIAM1 (TIAM Rac1 associated GEF 1)
- GPER1 (G protein-coupled estrogen receptor 1)
- TOPBP1 (DNA topoisomerase II binding protein 1)
- GNAI1 (G protein subunit alpha i1)
- DYNLT3 (dynein light chain Tctex-type 3)
- SMAD3 (SMAD family member 3)
- PIP5K1B (phosphatidylinositol-4-phosphate 5-kinase type 1 beta)
- LAMA5 (laminin subunit alpha 5)
- EXOC2 (exocyst complex component 2)
- TGFBR2 (transforming growth factor beta receptor 2)
- TXNRD1 (thioredoxin reductase 1)
- OSBPL11 (oxysterol binding protein like 11)
- DIPK1A (divergent protein kinase domain 1A)
- KLHL21 (kelch like family member 21)
- SCYL2 (SCY1 like pseudokinase 2)
- SPOUT1 (SPOUT domain containing methyltransferase 1)
- GARRE1 (granule associated Rac and RHOG effector 1)

Decreased expression (47):
CD320 TM9SF3 ADI1 OXA1L RPS5 TCTN1 MAPK13 CHIC2 KIT KRT9 EVC DUSP11 SLC5A5 GFRA3 KCNC3 MAP3K10 FAM90A1 DGKH STXBP1 SMPD2 GLI1 IL36R PITX3 TBX2 RFC2
DHX57 RPL3L HEATR1 GLT8D2 TMED7 P3H1 ANGPT4 GPR50 PDIA2 MYBPC3 MMP17 CDC42EP2 GMEB1 BUB1B ALPL RAB3IL1 NME3 GALR3 AIRE SYT2 EXT1 ZNF76

Set: CRCGN011_HEPG2_24H:B08
2,4-dichlorophenol 19.9 um perturbation at 24 h in HEPG2 (Carcinogenome)
